Lapatinib ditosylate_J82
Homo sapiens, Harmonizome dataset Tahoe Therapeutics Tahoe 100M Perturbation Atlas

Lapatinib ditosylate perturbation in J82 cell line (Tahoe Therapeutics)

Set type: drug perturbation
Association: gene-drug perturbation associations by differential expression of gene following drug perturbation
Measurement: gene expression by RNA-seq

Increased expression (100):
- SERPINE1 (serpin family E member 1)
- MT2A (metallothionein 2A)
- PLOD2 (procollagen-lysine,2-oxoglutarate 5-dioxygenase 2)
- SMAD3 (SMAD family member 3)
- TPT1 (tumor protein, translationally-controlled 1)
- FLNB (filamin B)
- FTH1 (ferritin heavy chain 1)
- FOSL1 (FOS like 1, AP-1 transcription factor subunit)
- RPS3 (ribosomal protein S3)
- RPL26 (ribosomal protein L26)
- PABPC1 (poly(A) binding protein cytoplasmic 1)
- HLA-B (major histocompatibility complex, class I, B)
- GAPDH (glyceraldehyde-3-phosphate dehydrogenase)
- HMGA1 (high mobility group AT-hook 1)
- ANXA1 (annexin A1)
- FLNA (filamin A)
- RPL35A (ribosomal protein L35a)
- RPS12 (ribosomal protein S12)
- HSPH1 (heat shock protein family H (Hsp110) member 1)
- NEDD4L (NEDD4 like E3 ubiquitin protein ligase)
- ABTB2 (ankyrin repeat and BTB domain containing 2)
- STC2 (stanniocalcin 2)
- RPL5 (ribosomal protein L5)
- GANAB (glucosidase II alpha subunit)
- NAV2 (neuron navigator 2)
- HNRNPA2B1 (heterogeneous nuclear ribonucleoprotein A2/B1)
- RPL13A (ribosomal protein L13a)
- PCBP2 (poly(rC) binding protein 2)
- ASAP1 (ArfGAP with SH3 domain, ankyrin repeat and PH domain 1)
- PODXL (podocalyxin like)
- SEPTIN9 (septin 9)
- RPS13 (ribosomal protein S13)
- NCOR2 (nuclear receptor corepressor 2)
- PTK2 (protein tyrosine kinase 2)
- RND3 (Rho family GTPase 3)
- LAMC1 (laminin subunit gamma 1)
- HIVEP2 (HIVEP zinc finger 2)
- HNRNPA1 (heterogeneous nuclear ribonucleoprotein A1)
- MYH9 (myosin heavy chain 9)
- SLC2A3 (solute carrier family 2 member 3)
- FAM107B (family with sequence similarity 107 member B)
- SHB (SH2 domain containing adaptor protein B)
- SPTAN1 (spectrin alpha, non-erythrocytic 1)
- P4HB (prolyl 4-hydroxylase subunit beta)
- PTPRG (protein tyrosine phosphatase receptor type G)
- RPS8 (ribosomal protein S8)
- MSN (moesin)
- SPTBN1 (spectrin beta, non-erythrocytic 1)
- ANKRD33B (ankyrin repeat domain 33B)
- ANKRD28 (ankyrin repeat domain 28)
- CEMIP2 (cell migration inducing hyaluronidase 2)
- EPB41L2 (erythrocyte membrane protein band 4.1 like 2)
- RPL37A (ribosomal protein L37a)
- PPP1R15A (protein phosphatase 1 regulatory subunit 15A)
- TPM3 (tropomyosin 3)
- EEF1G (eukaryotic translation elongation factor 1 gamma)
- MLF1 (myeloid leukemia factor 1)
- POLR2A (RNA polymerase II subunit A)
- MCL1 (MCL1 apoptosis regulator, BCL2 family member)
- HSPA8 (heat shock protein family A (Hsp70) member 8)
- HEG1 (heart development protein with EGF like domains 1)
- MGAT5 (alpha-1,6-mannosylglycoprotein 6-beta-N-acetylglucosaminyltransferase)
- RPL23 (ribosomal protein L23)
- RPLP2 (ribosomal protein lateral stalk subunit P2)
- NFATC2 (nuclear factor of activated T cells 2)
- DNAJA1 (DnaJ heat shock protein family (Hsp40) member A1)
- CRIM1 (cysteine rich transmembrane BMP regulator 1)
- NCKAP1 (NCK associated protein 1)
- PRRC2A (proline rich coiled-coil 2A)
- ARRDC3 (arrestin domain containing 3)
- CD59 (CD59 molecule (CD59 blood group))
- RUNX1 (RUNX family transcription factor 1)
- PTPRM (protein tyrosine phosphatase receptor type M)
- DNAJC5 (DnaJ heat shock protein family (Hsp40) member C5)
- GATA2 (GATA binding protein 2)
- HMGCS1 (3-hydroxy-3-methylglutaryl-CoA synthase 1)
- TUFT1 (tuftelin 1)
- GPRC5A (G protein-coupled receptor class C group 5 member A)
- ZNF462 (zinc finger protein 462)
- FAM219A (family with sequence similarity 219 member A)
- RPL7A (ribosomal protein L7a)
- IL1RAP (interleukin 1 receptor accessory protein)
- RPL35 (ribosomal protein L35)
- IFITM1 (interferon induced transmembrane protein 1)
- ATP1B3 (ATPase Na+/K+ transporting subunit beta 3)
- SIPA1L1 (signal induced proliferation associated 1 like 1)
- TFRC (transferrin receptor)
- EFNA5 (ephrin A5)
- RPL27 (ribosomal protein L27)
- PDE10A (phosphodiesterase 10A)
- RPL28 (ribosomal protein L28)
- ITGA2 (integrin subunit alpha 2)
- ATF3 (activating transcription factor 3)
- EEF2 (eukaryotic translation elongation factor 2)
- RPS15A (ribosomal protein S15a)
- TRA2B (transformer 2 beta homolog)
- PLEC (plectin)
- RASA3 (RAS p21 protein activator 3)
- COL3A1 (collagen type III alpha 1 chain)
- RPS2 (ribosomal protein S2)

Decreased expression (100):
FN1, NALF1, ABI3BP, IGFBP3, FTL, PHACTR1, AKAP12, HSPA5, MARCKS, PTMA, HSP90B1, F3, TMSB10, CANX, YWHAZ, DEK, ADAMTS6, ETS1, TRIO, SEMA5A, VIM, IGFBP5, PLIN2, RBMS3, GLIS3,
BZW1, DLG1, DIAPH3, VCL, TPM4, IQGAP1, ABCA1, ARFGEF2, ANXA2, CCBE1, GNB1, TMSB4X, RAP1B, KPNB1, SMURF2, TFPI, CAVIN1, RAI14, GNAS, POSTN, COL5A2, MAP1B, AHNAK, LMAN1, ZNF804A,
DCBLD2, PDIA3, PLCB4, STAU1, SLC25A36, ZBTB20, S100A6, BTG1, PKM, RAB2A, OSMR, TUBB, MMP12, AFF4, IL6ST, CALM1, TPM1, CXCL8, RIOK3, MAP4, ENO2, EXT1, BRIP1, CSE1L, SBF2,
COPA, LOX, YWHAB, THRAP3, GNB4, TAS2R14, GBE1, TPI1, ITGB1, LPP, ACTR2, VDAC1, DST, DNAH11, ZFC3H1, RABGEF1, ITGA1, SULF1, CBX3, TPX2, RBM39, COPB1, UBE2V1, TNS3, AP3B1
